Organism: Homo sapiens
Source: Enrichr library RummaGEO DrugPerturbations 2025
Set type: genes differentially expressed after treatment with a drug or compound
Resource: https://rummageo.com/

Up-regulated or higher (1521):
AAGAB, AASDHPPT, AATF, ABCB10, ABCB7, ABHD10, ABHD12, ABHD13, ABHD4, ABHD5, ABI2, ABRACL, ACAA2, ACADSB, ACAP2, ACOT13, ACSL3, ACTL6A, ACTR2, ACTR3, ACTR6, ACVR1B, ACVR2A, ADAD2, ADAM9,
ADARB2, ADCK2, ADD3, ADGRG6, ADIPOR1, ADM2, AGA, AGPAT5, AGTPBP1, AHCY, AIF1L, AIFM1, AIG1, AIMP1, AK1, AKAP7, AKR1B10, ALAS1, ALDH6A1, ALDH7A1, ALDH9A1, ALG10B, ALG5, ALG6, ALG8,
ALKBH2, AMFR, ANAPC16, ANKRD44, ANO10, ANP32B, ANP32E, ANTXR2, ANXA11, ANXA2, ANXA4, ANXA5, ANXA7, AP3B1, AP3M1, AP3S1, APH1A, API5, APLP2, APOOL, APP, ARF6, ARFGEF1, ARG2, ARL6,
ARL6IP1, ARL6IP5, ARL6IP6, ARL8B, ARLN, ARMC10, ARMH4, ARPC2, ARSI, ARSK, ARV1, ASAH1, ASCC1, ASCL5, ASF1B, ASH2L, ASNS, ASPH, ASS1, ATAD1, ATF4, ATF5, ATG10, ATG4A, ATG4C,
ATL3, ATP1A4, ATP1B3, ATP5F1C, ATP5PB, ATP5PD, ATP6AP2, ATP6V0B, ATP6V0E1, ATP6V1A, ATP6V1D, ATP6V1H, ATPSCKMT, ATRAID, ATXN10, AZIN1, B3GNT2, B4GALT4, BARD1, BBS2, BBS9, BCAP29, BCAP31, BCAS3, BDH2,
BECN1, BEND6, BEST1, BET1, BEX4, BFAR, BIRC2, BKGD, BLOC1S2, BLOC1S5, BLVRB, BNIP3, BNIP3L, BORA, BPGM, BRIP1, BROX, BTF3L4, BTG1, BTN3A3, BUD31, BZW1, C11orf58, C18orf54, C1GALT1C1,
C1orf74, C1QBP, C1QL4, C3orf38, C4orf46, C6orf120, C6orf62, CAAP1, CAB39L, CABP1, CACNA1E, CACYBP, CADM4, CALB1, CALCOCO2, CALR, CALU, CAMLG, CANX, CAPZA1, CARD16, CARS1, CASK, CASP3, CASP8,
CBFB, CBR4, CBX1, CBX3, CCDC25, CCDC28A, CCDC43, CCDC47, CCDC77, CCND2, CCNDBP1, CCNG1, CCNY, CCPG1, CCT3, CCT4, CCT5, CCT7, CCT8, CD164, CD36, CD47, CD55, CD59, CD63,
CD9, CD99, CDC123, CDC23, CDC25C, CDC37L1, CDC40, CDC42SE2, CDCA7L, CDK1, CDK4, CDK8, CDKL4, CDKN2AIP, CDPF1, CDS2, CEBPG, CEBPZOS, CENPH, CENPU, CEP41, CEP57, CEPT1, CERS6, CETN3,
CFAP20DC, CFAP36, CFAP73, CFAP97, CFDP1, CHAC1, CHMP2B, CHMP4B, CHORDC1, CHPT1, CHRNA5, CHURC1, CIPC, CISD2, CLCC1, CLCN3, CLIC4, CLNS1A, CLUL1, CMAS, CMC1, CMPK1, CMSS1, CMTM6, CNIH1,
CNIH4, CNOT10, CNOT6L, CNOT8, CNPPD1, CNST, CNTLN, COA3, COG5, COMMD3, COMMD7, COPG2, COPS3, COPS4, COQ2, COQ5, CORO1C, COX15, COX16, COX19, COX5A, COX6B1, COX6C, COX7A2L, COX7B,
COXFA4, CPOX, CPSF2, CPSF3, CPT2, CPVL, CRADD, CREBL2, CREG1, CRIPT, CRTAP, CSNK1A1, CSRNP3, CSTA, CTDSPL2, CTNNBIP1, CTNNBL1, CTPS2, CTSV, CUEDC2, CUL4B, CUTA, CXorf65, CYB5B, CYB5D2,
DAD1, DARS2, DBNDD2, DCP2, DCPH1, DCTN2, DCUN1D1, DDIT3, DDIT4, DDOST, DDRGK1, DDX50, DECR1, DEGS1, DEK, DENND10, DEPTOR, DERA, DERL1, DESI2, DHRS7, DHRS7B, DHX32, DHX40, DIAPH2,
DKK3, DLG1, DLGAP3, DMRTA1, DNAAF10, DNAJA2, DNAJB11, DNAJB14, DNAJB6, DNAJC1, DNAJC18, DNAJC21, DNAJC3, DNAJC5, DNAJC7, DNASE2, DOCK11, DPAGT1, DPH5, DPM1, DPY19L1, DRAM2, DSC3, DSG2, DSTN,
DSTYK, DTD1, DTD2, DTNBP1, DUS4L, DYM, DYNLT2B, EAPP, EBAG9, ECI2, ECM2, EED, EEF1A1, EEF1B2, EFNA5, EGFL7, EID3, EIF1, EIF1AX, EIF1B, EIF2AK1, EIF2B3, EIF2D, EIF2S2, EIF2S3,
EIF3E, EIF3K, EIF3L, EIF3M, EIF4B, EIF4E3, EIF5AL1, ELAC1, ELF2, ELFN1, ELL3, ELMOD2, ELOVL1, ELOVL4, ELOVL5, ELP4, EMC3, EMC7, ENOPH1, ENPP1, EPHA10, EPRS1, EPS15, ERG28, ERICH2,
ERLEC1, ERMP1, ERO1A, ERP29, ERP44, ESD, ESYT2, ETFA, ETFB, EXD2, EXO1, EXOC2, EXOC4, EXT2, EXTL2, F11R, F2RL1, FAF1, FAM107B, FAM114A2, FAM167A, FAM171B, FAM177A1, FAM204A, FAM8A1,
FBL, FBLN5, FBXL4, FBXL5, FBXO11, FBXO3, FBXO5, FBXO7, FBXO8, FCGRT, FDX1, FECH, FERMT2, FEZ2, FIG4, FIRRM, FKBP1A, FKBP9, FNDC4, FNTA, FOCAD, FPGT, FRA10AC1, FRAT2, FRG1,
FRRS1, FSTL1, FTH1, FUCA1, FUT8, FXR1, FYN, FYTTD1, G0S2, G3BP1, G3BP2, GALNT1, GANAB, GARS1, GART, GATB, GCH1, GCNT4, GDAP2, GDI2, GET1, GET3, GFM2, GFPT1, GGACT,
GGCT, GGH, GGPS1, GHITM, GID8, GINM1, GINS1, GLO1, GLRB, GLRX2, GLTP, GMFB, GMPR2, GNAI1, GNAI3, GNB4, GNG10, GNPAT, GOLPH3L, GOLT1A, GOLT1B, GON7, GPAT3, GPM6A, GPN3,
GPNMB, GPR160, GPR176, GPR75-ASB3, GPRASP2, GPT2, GPX8, GRPEL2, GRSF1, GSKIP, GSTM3, GTF2A1, GTF2E1, GTF2E2, GTF2H5, GTF3C3, GYG1, H2AZ1, H2AZ2, H3-3B, HACD1, HACD3, HADHA, HADHB, HAPSTR1,
HAT1, HBS1L, HDAC2, HDAC8, HDGF, HDGFL2, HDIP1, HEBP1, HELLS, HERPUD1, HEXA, HEXB, HGSNAT, HHIP, HINT1, HINT2, HINT3, HIRIP3, HLA-A, HLA-E, HLTF, HM13, HMGB1, HMGB2, HMGCL,
HMGN1, HMGN4, HMGN5, HMOX1, HNRNPA1, HNRNPA1L3, HNRNPA2B1, HNRNPC, HNRNPD, HNRNPH2, HNRNPH3, HNRNPLL, HNRNPM, HPRT1, HRK, HS2ST1, HSD17B11, HSD17B12, HSD17B14, HSD17B4, HSDL1, HSDL2, HSP90B1, HSPA13, HSPA5,
HTR2A, HTRA1, HYCC1, IARS1, IARS2, IER3IP1, IFRD1, IFT38, IFT52, IGBP1, IL13RA1, IL1RAPL2, ILF2, IMPACT, IMPDH2, INHBE, INSIG2, INTS14, INTS2, IPO11, IPO5, ISCA1, ISY1-RAB43, ITFG1, ITGB1,
ITM2B, JPT2, JTB, KARS1, KAT5, KBTBD3, KBTBD7, KCNG3, KCTD18, KDELR2, KDM1A, KDM3A, KDM5B, KDSR, KHDRBS1, KIAA0232, KLC3, KLF9, KLHL12, KLHL23, KLHL24, KLHL27, KLHL38, KRTAP11-1, KRTCAP2,
KYAT3, L2HGDH, LAMP2, LAMTOR3, LAP3, LAPTM4A, LARS1, LAYN, LBR, LCMT1, LDAF1, LDHA, LDHB, LDHD, LDLR, LEMD3, LEPROTL1, LGALSL, LGR4, LIN54, LMBRD1, LMBRD2, LMNA, LMO4, LNPK,
LNX1, LPGAT1, LRP11, LRPPRC, LRRC1, LRRC23, LRRC49, LRRC8D, LRRC8E, LSM5, LSM8, LTA4H, LTAP1, LUZP2, LYPLA1, LYRM1, LYRM7, LYSMD3, LZTFL1, M6PR, MACIR, MAD2L1, MAFG, MAGED2, MAGEH1,
MAGOHB, MAGT1, MAN2A1, MANBA, MANSC1, MAP1LC3B, MAP2K1, MAP2K6, MAPK14, MARCHF5, MARS1, MAT2B, MATR3, MAX, MBTPS2, MCCC1, MCTS1, MCU, MEAF6, MED28, MED4, MELK, MESD, METAP1, METTL15,
METTL2A, METTL4, METTL9, MEX3C, MFAP1, MFGE8, MGME1, MGST1, MICOS10, MIER1, MIPEP, MIS12, MKKS, MKRN1, MLLT11, MMGT1, MMP1, MMS22L, MMUT, MOB4, MORC4, MORF4L1, MORF4L2, MORN2, MOSPD2,
MPC2, MPHOSPH6, MPHOSPH8, MPPED2, MPZ, MPZL1, MRE11, MRFAP1L1, MRPS10, MRPS31, MRPS35, MRPS9, MSANTD3-TMEFF1, MSANTD4, MSH2, MTARC1, MTCH2, MTERF1, MTFR2, MTHFD1, MTHFD2, MTIF2, MTMR14, MTX2, MYCBP2,
MYL12A, MYL12B, MYNN, MYO6, MZT1, NAA50, NAB1, NACA, NADK2, NAMPT, NAP1L1, NARS1, NAT8, NBR1, NCAPG, NCAPG2, NCOA4, NDC1, NDFIP1, NDFIP2, NDRG3, NDUFA5, NDUFA6, NDUFA9, NDUFAF1,
NDUFB5, NDUFC1, NDUFS2, NDUFS4, NDUFV2, NFE2L2, NFYB, NIBAN1, NIPAL3, NIPSNAP3A, NKAP, NKAPD1, NMD3, NNT, NOA1, NOLC1, NOMO2, NOTCH2NLC, NPC2, NPEPPS, NQO1, NRAS, NSMCE2, NT5C3A, NT5DC1,
NUB1, NUCB2, NUDCD1, NUDCD2, NUDT11, NUDT12, NUDT21, NUDT9, NUP133, NUP37, NUPR1, NUS1, OARD1, OAT, OBI1, OCIAD1, OCIAD2, OCLN, ODAD4, OGA, OGFOD1, OGFRL1, OLA1, OMA1, ORMDL1,
OS9, OSER1, OSTC, OSTM1, OTULINL, OXCT1, P4HA2, P4HB, PAAF1, PACC1, PACRGL, PACSIN1, PADI2, PAFAH1B2, PAFAH2, PAIP1, PAIP2, PANX2, PAQR3, PAQR5, PAQR7, PARG, PARL, PARPBP, PBDC1,
PCCA, PCCB, PCDHAC2, PCDHB11, PCDHB16, PCDHB5, PCK2, PCLAF, PCMT1, PCNP, PDCL, PDE7B, PDE8A, PDGFRL, PDHA1, PDIA3, PDIA6, PDPK1, PECR, PELI2, PERP, PEX11B, PEX13, PFN2, PGGT1B,
PGK1, PGM1, PGM2, PGPEP1, PGRMC1, PGRMC2, PHF6, PHGDH, PHKA1, PHKB, PHYH, PI4K2B, PICALM, PIGC, PIGF, PIGK, PIGN, PIGP, PIGU, PIGV, PIGX, PIK3C3, PIR, PJA2, PKIG,
PKM, PKN1, PLA2G4A, PLAAT3, PLAAT5, PLIN4, PLOD2, PLPP6, PLS1, PLS3, PMAIP1, PMS2, PNMA2, PNMA8A, POC1A, POC1B, POGLUT2, POLR1A, POLR1B, POLR1D, POLR2B, POLR2D, POLR2G, POLR3GL, POMP,
POT1, PPA1, PPA2, PPCS, PPIB, PPIC, PPIL4, PPIP5K2, PPL, PPM1A, PPP1CB, PPP1R11, PPP1R2, PPP2CB, PPP2R2A, PPP2R5A, PPP2R5C, PPP2R5E, PPP3CA, PPP3R1, PPT1, PRCP, PRDX1, PRDX3, PRDX4,
PRDX5, PRELID2, PRELID3B, PREPL, PRG2, PRIM1, PRIM2, PRIMPOL, PRKAB1, PRKAR1A, PRKCI, PRKD1, PRMT5, PRNP, PRPF18, PRRC1, PRSS35, PRTFDC1, PSAT1, PSEN1, PSENEN, PSIP1, PSMA3, PSMA6, PSMB1,
PSMC2, PSMD10, PSMD4, PSMD7, PSME3IP1, PSMG1, PSMG2, PSPH, PTGES3, PTPDC1, PUS3, PWP1, PXK, PXMP2, PXMP4, PYGL, QDPR, QKI, QSOX1, R3HCC1, R3HCC1L, RAB10, RAB11A, RAB13, RAB1A,
RAB23, RAB28, RAB29, RAB2A, RAB30, RAB36, RAB3GAP1, RAB3IP, RAB4A, RAB6C, RAB7A, RABGAP1L, RAD17, RAD21, RAD51, RAD51C, RALA, RAP1A, RAP2A, RAP2B, RAP2C, RASSF3, RBBP4, RBM3, RBM4B,
RBM7, RBMX2, RC3H1, RCAN1, RCAN2, RCC2, RCN1, RDH11, RDX, RECQL, REEP1, REEP2, REEP3, REEP5, RELL1, RETREG1, RETREG2, RETREG3, RFC2, RFT1, RFX3, RFXAP, RGS9BP, RHEB, RHEBL1,
RHOBTB1, RHOQ, RILPL2, RIMKLB, RIMOC1, RIOK2, RIPOR2, RMI1, RMI2, RNASEH2A, RNASEH2B, RNASET2, RNF13, RNF130, RNF139, RNF14, RNF141, RNF168, RNF170, RNF185, RNF20, RNF41, RNFT1, RNGTT, RO60,
RORA, RPA3, RPE, RPL17-C18orf32, RPL22, RPL23A, RPL26, RPL27A, RPL3, RPL39, RPL41, RPL5, RPL7, RPL7A, RPLP0, RPN1, RPN2, RPS24, RPS3A, RPS6KA2, RPS6KA6, RRAGA, RRAGC, RRAGD, RRM1,
RRM2, RRM2B, RSBN1, RSL24D1, RSPRY1, RSRC1, RTCB, RTL9, RTN3, RTN4IP1, RTRAF, RUVBL1, RWDD4, RYK, RYR2, S100PBP, SAE1, SAMM50, SAP18, SAR1A, SAR1B, SARAF, SARS1, SC5D, SCAMP1,
SCCPDH, SCGB1D1, SCOC, SCPEP1, SCRN3, SDC4, SDHA, SDHB, SDHC, SDSL, SEC11A, SEC11C, SEC22A, SEC22B, SEC22C, SEC23B, SEC61G, SEC62, SEC63, SEL1L, SEL1L3, SELENOF, SELENOS, SELENOT, SEM1,
SEPHS2, SEPSECS, SEPTIN10, SEPTIN2, SEPTIN7, SERAC1, SERGEF, SERINC1, SERINC3, SERPINB6, SERPINB9, SERPINF1, SESN2, SET, SF3B6, SFT2D2, SGPL1, SGPP1, SH2D2A, SH3BGRL, SH3D19, SHOC2, SHTN1, SIAE, SIAH1,
SIL1, SIRT1, SKA1, SKA2, SKP1, SLAIN1, SLC11A2, SLC16A1, SLC16A14, SLC16A6, SLC17A5, SLC17A8, SLC18B1, SLC19A3, SLC1A4, SLC1A5, SLC25A14, SLC25A16, SLC25A20, SLC25A21, SLC25A30, SLC25A40, SLC27A2, SLC30A5, SLC30A7,
SLC30A9, SLC31A1, SLC33A1, SLC35A3, SLC35A5, SLC35B2, SLC35D2, SLC35F5, SLC35G2, SLC38A1, SLC38A2, SLC38A6, SLC38A9, SLC39A1, SLC39A10, SLC39A11, SLC39A14, SLC39A8, SLC39A9, SLC3A2, SLC44A1, SLC49A4, SLC6A9, SLC71A1, SLC71A2,
SLC7A11, SLC9D1, SLCO2A1, SLF1, SLTM, SLU7, SLX4IP, SMAD2, SMAD4, SMARCA1, SMARCA2, SMG8, SMIM11, SMIM14, SMIM19, SMIM29, SMIM30, SMNDC1, SMU1, SMYD3, SNCA, SND1, SNF8, SNRNP40, SNRPF,
SNTB1, SNX12, SNX2, SNX3, SOAT1, SOD1, SP3, SPAG16, SPANXA2, SPC25, SPCS1, SPCS2, SPCS3, SPECC1, SPG21, SPINT2, SPRED1, SPTLC1, SPTSSA, SQSTM1, SRBD1, SRFBP1, SRP54, SRP72, SRP9,
SRPK2, SRPRB, SRSF4, SSR1, SSR2, SSR3, ST13, ST7L, STARD3NL, STC2, STK26, STMN1, STMP1, STRBP, STT3A, STX12, STX3, STX6, STX7, SUB1, SUCLG2, SUGCT, SUGT1, SUMF2, SUMO1,
SURF1, SURF4, SWAP70, SYCP2, SYF2, SYPL1, TALDO1, TAPT1, TARS1, TAX1BP1, TBC1D19, TBC1D23, TBCA, TBL1XR1, TBL2, TCEA1, TCEAL4, TCP1, TCTA, TCTN3, TDP2, TEFM, TERF1, TES, TEX13D,
TEX264, THAP12, THOC3, TIGD4, TIMELESS, TIMM21, TKT, TLCD2, TLR6, TM2D1, TM6SF1, TM7SF3, TM9SF2, TM9SF3, TMA16, TMBIM1, TMBIM4, TMBIM6, TMCC3, TMCO1, TMED10, TMED2, TMED3, TMED4, TMED7,
TMEM101, TMEM106C, TMEM116, TMEM117, TMEM123, TMEM128, TMEM135, TMEM14A, TMEM14B, TMEM183A, TMEM205, TMEM207, TMEM208, TMEM237, TMEM245, TMEM254, TMEM33, TMEM35A, TMEM39A, TMEM41B, TMEM45A, TMEM47, TMEM50A, TMEM59, TMEM60,
TMEM64, TMEM65, TMEM68, TMEM9, TMEM9B, TMX1, TMX2, TNFAIP8, TOMM20, TOMM7, TOP2B, TOR3A, TP53RK, TPD52, TPD52L1, TPI1, TPM4, TPT1, TRA2B, TRAM1, TRAPPC4, TRAPPC6B, TRIAP1, TRMT10C, TRUB1,
TSC22D3, TSEN15, TSFM, TSLIG1, TSNAX, TSPAN13, TSPAN2, TSPAN3, TSPAN5, TTC23, TTC33, TTC39A, TTC4, TTI2, TUSC3, TVP23B, TWSG1, TXN2, TXNDC15, TXNDC16, TXNDC9, TXNRD1, TXNRD3, TYMS, TYW2,
UBA6, UBAC2, UBC, UBE2A, UBE2D2, UBE2K, UBE2N, UBE2W, UBL3, UBP1, UBTD2, UFM1, UGDH, UGP2, ULBP1, ULK4, UMAD1, UQCRC2, UQCRFS1, UQCRH, USP39, USP40, USP48, UXT, VAMP4,
VAMP7, VAPA, VAPB, VCAM1, VDAC2, VDAC3, VIPAS39, VKORC1L1, VMP1, VPS26A, VPS35, VPS41, VPS50, VRK1, VSIG10, VSIG2, VTA1, VWA5A, WASHC5, WASL, WDHD1, WDR41, WDR48, WDR70, WDR89,
WDSUB1, WIPI1, WLS, XBP1, XKR3, XPOT, XRCC6, YAF2, YBEY, YME1L1, YPEL5, YTHDC1, YWHAB, YWHAE, YWHAQ, YWHAZ, YY2, ZBTB10, ZCCHC4, ZCCHC7, ZCRB1, ZDHHC13, ZDHHC2, ZDHHC20, ZDHHC24,
ZDHHC4, ZFAND1, ZFP90, ZMAT2, ZMPSTE24, ZNF14, ZNF185, ZNF19, ZNF22, ZNF222, ZNF32, ZNF322, ZNF326, ZNF410, ZNF446, ZNF483, ZNF623, ZNF670, ZNF706, ZRANB3, ZWINT

Down-regulated or lower (760):
ABCC5, ULK3, PHKG2, IRX4, PCED1A, ZIC5, UBAP1L, NADSYN1, FANCA, SEC14L3, PILRB, POLR2L, ZNF513, ZC3H7B, ADARB1, SLC39A13, RELT, GPR75, DIPK1B, UCKL1, MEGF6, ATP2A1, CPSF1, TMEM259, GP1BA,
VPS37B, DNAH1, WDR81, STAG3, OR13A1, TRIM36, PLEKHG2, SLC12A4, GGT7, CROCC, TRIO, CFAP44, ACCS, OSCAR, STRIP2, DUSP9, HOXD4, OGT, CLCN6, CCDC57, DNHD1, FASN, CDK3, SLC16A5, ZNF70,
TSPAN11, TMEM80, ZNF804A, NELFCD, PRODH, HSF4, ZDHHC8, CAPN15, PRMT2IP, AKAP17A, GGA1, DNASE1, MICALL2, PPP6R2, UNC119, LIME1, ODF2, TRIM73, MADD, LRP3, KRABD3, ZNF117, TRMU, EME2, NOL12,
KPTN, CORO6, B4GALNT3, ACADVL, FAM43B, STING1, NCBP3, MRPS25, KIF7, DRC4, RALGDS, NPRL2, SPOUT1, EXOSC10, THBS3, INF2, QRICH1, SACK1E, RGS12, SMTN, MAPK7, GABBR1, ATG16L2, SLC41A1, BRINP3,
STX16, CILP2, NEIL1, SPEM1, MAP3K3, DRG2, MCRIP2, PPP1R16A, NBPF8, SULT1A1, LY6G5B, CAMK2G, SIN3B, RUNDC1, JSRP1, SFI1, ZNF512B, POLGARF, ANKRD13B, FBRSL1, HSD3B7, POLM, DIP2A, ELMO3, PHACTR4,
FJX1, NUDT17, TRIM3, POMT1, PLEKHH1, NDOR1, FMNL2, DCAF15, SLC45A4, CYTH2, SLC8B1, BARX1, FBXL8, HAMP, RECQL4, KRI1, POLD1, GVQW3, MICA, EHD3, ZNF764, OR8D4, IL17RB, OR2W3, PTRHD1,
FAM219B, TTC32, NKAIN1, KIF18B, ARHGEF1, ADGRD2, NPEPL1, QPCTL, MTG1, GP1BB, SLC26A6, METTL22, ZDHHC11, HGS, NAA16, AIFM3, ITPKA, LEKR1, AP5B1, PDP2, ZBTB49, GBA2, DDX41, PBX4, SSH3,
PIEZO1, TMEM132A, PLK1, FBXO41, GOLGA8B, SPACA6, TEP1, ADAMTS9, TUB, STK11, TOB2, PVRIG, CSF1, ITFG2, HOXA6, PRR22, CHKB, XRCC2, FERMT3, TMEM191C, BOLA2B, CNTNAP1, KHDC4, DPP7, IVD,
CRHBP, FAM124B, IL3RA, MYO19, STK11IP, HERC2, SETD6, SHISA8, NFATC2IP, NBPF14, SKOR2, GNG13, ZNF445, TUT4, RHBDF1, GTSE1, NECAB2, MYOZ3, TESK1, TONSL, NRIP2, CSK, DUS1L, CNTROB, MYO9B,
PRSS53, NPIPB7, PLEKHO2, GATA2, AMH, SGSM2, FAM193B, TBC1D20, PRKD2, ANKLE1, NLRC5, PRDM15, ZNF418, C18orf32, ANAPC2, CACNB1, JMJD8, ZNF526, SLC9A8, OGDHL, TCF25, MPV17L2, ST6GALNAC6, RPUSD1, PLA2G12B,
CCDC88C, DDX11, SBNO2, MIB2, NRG2, OLIG2, PCNT, SLC25A37, ERCC2, LMBR1, NCAM2, ZBTB40, SGK3, HDAC10, SMG1, GNB3, WNK4, TJAP1, ZNF417, FBXW5, AMPD2, SPNS2, FHIP1B, C2CD2L, ZNF384,
ARFGAP1, ARFIP2, TRPT1, DENND4B, CFAP410, BPTF, ESPL1, SLC4A11, F7, CCDC144A, TTLL3, ADAMTS2, MAP2K7, LTBP4, ZSWIM8, SRPK3, GNRH2, ZNF587, B4GALNT4, TRMT2A, LRFN1, ZNF789, SMARCD3, ACIN1, QTGAL,
SFXN5, ZBTB17, OTUD3, CSKMT, TCIRG1, SLC17A9, ZNF276, PAX9, ITGB1BP2, IDH3G, TCEAL8, DHX34, MAPK8IP3, GOLGA8A, GRAMD1A, HSPG2, CLK3, BRPF3, MAN2C1, SCN8A, TBL3, NBPF20, MOV10, OR51M1, INTS11,
DOK3, KIF20A, SHANK3, MAP4K2, ADCY1, PLCB4, TMEM63A, LMNTD2, CATSPERQ, HCFC1, PGGHG, CDK11A, CASKIN1, SLC33A2, CCDC85B, C6orf136, RSKR, CIAO3, IDUA, BRICD5, DMAP1, THBS4, PARP10, GON4L, ATG2A,
OR2A1, AMER1, GALNS, POLR3E, PIDD1, ZNF333, MNMIP1, VWA7, TRABD, PTPRS, ALX4, S100A1, MZF1, KAT2B, WDR6, LTB4R, TSC2, MUC20, NBEAL2, FBXL6, PLEKHG5, NEURL4, SLC25A22, YJU2B, ZNF234,
AOC2, PHETA1, LPIN3, DGKQ, ZBTB37, PPM1F, NBPF26, TEX15, KAT2A, LIN7B, GAS2L1, E4F1, SLC25A34, PCSK1N, SELENOO, HEXD, DHX30, MYOCD, ZNF331, ARSA, KCNAB3, SLC25A35, AP1G2, SCRIB, TRAPPC10,
ACAP3, DVL1, NOTCH1, ANKMY1, STX1A, PHLDB3, VAMP1, CSNK1G2, SDR39U1, RHOT2, SPPL2B, TMEM89, TNPO2, IL17RE, TTC31, CHTF18, CAPN10, RBP5, TF, ABO, SPEG, CDCA3, PPP1R12C, ZNF319, CCDC142,
DDI2, POLN, SRRT, FZR1, ZNF236, NFRKB, TFAP2A, EPHB6, TSSK4, IGSF9, NKX2-5, MROH6, ZNF668, PPP6R1, INPPL1, SCX, ZNF763, RHBDF2, RBCK1, FEM1C, TNFRSF25, TTBK2, PPRC1, LTO1, CLASRP,
TBC1D9B, LYG1, BTAF1, IGHMBP2, LMTK1, KLHL17, RAVER2, PLXNA1, ACACB, CDK10, SH2B1, RSPH10B2, CPXM1, SYMPK, CHPF2, CLUH, HELZ2, TROAP, LRCH3, MAST3, INPP5E, LAMA5, FKRP, GLI2, PNISR,
ANO8, SRSF2, GIGYF1, OR2B11, FAM167B, LRFN4, SNAPC4, ANKRD13D, SUGP2, UPK3BL1, KIFC2, LRRC56, FAM229A, AMDHD2, ADAT1, NAA60, SPG7, HEATR6, CRYBA2, AGAP4, MRM1, E2F1, IL9R, TRAPPC14, PLCG1,
TMEM86B, LRRC45, CARMIL2, LCAT, TUBB4B, ZNF530, PIF1, TNFRSF21, RHPN1, CRYBB3, MAPK12, SLC2A6, HAPLN4, ADCYAP1R1, LRRC14, NEU3, IL18BP, PCGF3, GATD1, AMBP, CACNA2D4, TPGS1, POLE, PLCB3, PPP1R37,
MRNIP, PKD1, SRRM2, SEC31B, DMPK, EDC4, ADM5, CCDC78, TERT, TMEM44, CENPT, SYNGAP1, MAP3K15, ZNF8, SAPCD2, ALOX12, RFLNA, SLC25A28, ARVCF, ARTN, TELO2, P3H4, DZIP1L, SZT2, ABCF2,
MBD1, RBP4, RBM14-RBM4, SOX1, TAF1C, DAB2IP, PRR5, STARD9, HLA-DOB, USP35, ABR, KMT2D, ATXN7L2, KMT2B, TOGARAM1, MINK1, HECTD4, CSAD, TBX3, NKTR, ZC3H12A, GRK4, FCHSD1, VASN, TWIST2,
AGAP6, ANKRD9, NBPF19, SMAD6, KCNE3, CCDC93, PCNX3, XRCC3, RGS2, ID3, SOX8, GPR135, BCAR1, TFR2, CCNF, FAM174C, ZNF467, LZTR1, LDLR, B3GALT2, ARAP1, LTB4R2, GALT, FASTK, RASSF3,
ALDH8A1, LRSAM1, EMC9, E2F4, PLXNA3, ZNF667, IRF9, COL27A1, ZNF692, TRPC4, PTCH2, ZNF335, MMACHC, TYK2, SPRED3, CDC25B, PARP6, ENG, PITPNM2, IFT122, MED12, EWSR1, ARHGEF17, ITGA7, ATP8B2,
CPT1B, POMT2, PLXNB1, MYH3, HCN3, CTC1, SHROOM4, MVD, LENG8, UBR4, ST8SIA5, PLEKHG3, WDR55, SLC4A3, ATP8B3, NBPF12, PAXIP1, NUP62, TUBGCP6, TPR, ARL17B, P3H1, ARC, AKAP8L, MASP2,
ST6GALNAC4, SUGP1, ADCY6, DMWD, AGER, ZNFX1, BCL2L2-PABPN1, UQCR10, IPO13, SNX22, AGO3, CFAP299, CLCN2, JMJD7-PLA2G4B, MAN2A2, TOP3B, MAPK8IP1, ZNF439, EML3, MRI1, MYL5, NPHP4, TEPSIN, GHRL, SETD1A,
HSPB1, H2BC5, MIGA2, MTG2, MSS51, PRELID3A, ENGASE, GRIN3B, KLC1, CHRAC1, ITPR3, UVSSA, PNKP, PTPRCAP, CRAMP1, CEP170B, ERAP2, FBF1, MCIDAS, ARHGAP8, MAMDC4, WDR62, MAN2B2, GSE1, PAQR6,
PLD2, RAPGEFL1, SLC49A3, REC8, ZFTA, NBPF10, CCNL2, PGBD2, BRD10, NISCH, ZBTB7B, HAUS5, PIM2, PIGR, RBM33, TMCO6, CFAP206, MAPKBP1, PACS2, AGRN, H4C15, RHOF, CFAP119, SPATA33, ZNF653,
PDPK1, TTLL12, TAOK2, ZGLP1, CDH22, PPAN-P2RY11, RNF207, ARHGAP27, WDR90, LZTS2, PML, MAP3K6, LRWD1, STK36, SUN2, SLC29A2, AGAP9, TAF6L, DPF1, TRPV4, CCDC102A, GRIPAP1, MUS81, GJA1, DGAT2,
SFSWAP, FREY1, LLGL1, BORCS8, CCDC188, BRD1, SALL1, CCDC85C, DGKD, MFAP3L

Set: GSE242290 3 V 11 GLUTATHIONE HUMAN
Study: GSE242290
